# BRD-K14399036

Organism: Homo sapiens
Source: Harmonizome dataset LINCS L1000 CMAP Chemical Perturbation Consensus Signatures
Set type: small molecule perturbation
Association: gene-small molecule associations by differential expression of gene following small molecule perturbation
Measurement: gene expression by L1000 assay

Increased expression (281):
EN2, TMEM50A, ZFP30, ITPR1, DNAJC12, PRKG1, ACTL6A, PSD3, GABRA6, GNG13, TSPAN5, OPRPN, GHR, CACNB2, HFE, BET1, ECT2, FPGT, CA1, PPFIA4, INPP5B, TRIM9, SIRT4, P4HA1, MAGOHB,
NDUFA5, CSAD, ARSJ, TNFRSF8, ZNF12, STC2, TSPAN9, KRIT1, BNIP3L, CYP39A1, GRIN2C, ARL15, TCEAL1, GABRA4, ZNF226, CSN3, SYNJ2BP, MAB21L1, NDUFAF7, PRKAR1A, AP5M1, NUP42, ZBED8, MATCAP2, MAPK8IP3,
ZNF345, NRN1, NXT2, CNIH4, MSTN, BUB3, TRAPPC13, GIN1, PCLO, AGGF1, NAIP, ANGEL2, PKD1, ZP2, KRABD4, FAM204A, DELE1, CASD1, RO60, DCPH1, RAD51AP1, F2R, IL1A, TRMT13, BCHE,
CTSC, EYA1, ZNF573, AK5, AP1AR, ZKSCAN8, BLZF1, RAB33A, MED21, AIMP1, TRADD, TMBIM4, FERMT2, YARS2, VPS72, GPATCH2L, NBEA, ZWINT, NIPSNAP3B, SRD5A3, TMEM106B, TWIST1, STAM2, HEMK2, GDF10,
SUB1, GNG10, TMEM165, CCDC82, RMND1, TAS2R8, PKN2, RIMS1, APOOL, ZFP37, CCDC90B, TSC22D2, PRPSAP2, MINPP1, ZNF280D, GABRA2, IGF2BP3, KRTAP2-4, RECQL, TPBG, TIA1, ADAMTS6, FAABTP, YEATS4, PDCD6,
CETN3, SDHAF3, COQ9, PPP1R9A, TYMS, MC2R, FBXO5, C17orf75, ANKRA2, ZNF140, HNRNPH2, TMOD2, NDUFA9, ZEB1, TUSC3, SLC12A2, XPNPEP3, AZF1, RB1CC1, UBA2, FOXI1, ADAM12, GALNT7, FMR1, MPG,
NUP54, PPCS, PCNX4, LINC00667, ANO1, ARFIP1, GPR19, SMAD5-AS1, ETV1, NEUROD1, IKZF2, ZCCHC10, ELP4, TMX1, KRT31, USP29, SH3BGRL, TRAPPC3, TRMT61B, ZNF702P, PLCB1, GRM3, LRRC49, DUSP6, DIS3,
KCNA1, KCNJ3, RAB31, BBS10, ZDHHC17, PAIP1, ARPP21, ST18, NUP43, PPT1, DENND4A, DPY19L1, ADGRB3, TECTA, TMED7, TMEM120B, CRB1, SPRY1, TANC2, KLHDC2, FKBP14, MN1, DNAJC24, ECI1, FRMPD4,
DNAJB14, PSG1, ZFP2, FGFR1, ZNF214, FGF12, HMMR, TWF1, FHOD1, CLIC2, MR1, SELENOF, LGALS3, TIPRL, WSB1, LGALS13, ZNF205-AS1, NDFIP1, RLIG1, UBA3, GPR15, TAS2R14, PSMC6, KLHL20, C1orf50,
QTGAL, THG1L, TRPS1, HMGN4, SLC44A1, PRIM1, SCIN, NME6, ARL6IP5, LIMCH1, HPF1, CD34, PDE1A, RNF7, MTMR8, ABI3BP, MGAT2, GPN3, ZNF302, FASTKD3, FGF14, AK4, TRMT2B, FRYL, STAG2,
TXNL4B, GALNT8, ADAT1, TRAF5, CLEC4E, VPS45, NPTX1, CEP70, IRF2, TRPC4, ZNF248, UTP18, DTWD1, CACNB4, LIMS3, PAGE1, IFNA5, CBX3, STXBP3, OPCML, NLGN1, TAF13, DYM, HSD17B7, NDUFB5,
CDR1, TBC1D15, SCARB2, ZNF223, SLC35A1, TRA2A

Decreased expression (286):
PBX2P1, AARS1, ZNF106, ILRUN, PRDX6, FGF21, SLC7A1, PEX5, AVP, GPR107, LIMK1, THADA, TGM3, TGM2, RRP1B, TNPO2, TRPM4, TRAPPC9, PNOC, TNNC1, PADI1, CSK, NFKBIL1, R3HDM1, KDM2A,
MDC1, PRKAR2A, ST6GAL1, HLA-E, CD207, EPN1, RIPK4, PLPPR3, MYL7, TEX11, CALB2, DAG1, CYFIP1, MYL10, SCN2B, STK24, ADAM19, CPA3, FAM168B, FOXJ2, PTCRA, CLCN1, CES1, NEO1, UNC119B,
POU2F2, TADA2A, IMPDH2, BCL2L2, CPAP, TSPAN1, KIF1C, TALDO1, ST7, DENND1C, BCL2L11, FOXO1, SMG5, ZNF574, TTLL5, RPAP1, UBAP2, MED9, KRT3, HDC, RUVBL2, USP19, LAMP1, ASB6, GFRA3,
FOCAD, ALS2CL, CAMSAP1, LIMS2, PJA1, LETM1, PDCD11, GP1BB, MYH11, SRPRA, LY6G6D, UBE2Q1, DOLPP1, CENPO, SPOCK2, OSGIN1, ACACA, QRICH1, BAHD1, OR1F2P, RRP9, RXRA, PTPRS, PEBP1, CNP,
KRT6A, LRP8, GYS1, DKKL1, TCF15, KCNAB2, IL1RN, ZFTRAF1, PSME3, CTRL, EVX1, DHCR24, FXYD3, GAB2, MXD1, ALDH3B1, UBA52, LILRA4, MGAT3, VCP, PPP2R5D, XRCC6, IRF6, ADIPOR2, IQGAP1,
CDC42EP4, RASSF7, MLEC, P2RY2, IFI30, TEX261, RBM14, MAP4, CST3, CTSZ, CHD7, TUSC2, CDC25A, SAT1, TCAP, WNT6, GIPC1, CALY, SAE1, SMG7, RRP1, COPG1, SLC17A6, CELP, ITPK1,
EIF5B, CLSTN1, DDX27, RNF8, C1orf35, ZBTB5, MYH6, ARHGAP1, BLMH, VWA7, MACROH2A2, RASGRP3, HLA-DQB2, BRPF1, ACVR1B, ETV7, FABP3, HEYL, NRDC, DUSP3, ACTL7B, CACFD1, NFRKB, CLDN6, PRKX,
TULP4, KLK14, GM2A, BCORL1, SCTR, CSNK2A1, CFL1, RANBP3, TCL1A, BSCL2, TADA3, CHKA, PGD, PPP1R26, ELK1, CFAP70, MAL, ANAPC1, ITPKC, GRK1, C6orf47, LRRFIP2, SH3BP1, LILRB3, KLHL21,
GDF2, TYRO3, KCNQ4, ENTREP3, CXCR3, ENTPD2, AVEN, VWA5A, HUNK, TPSAB1, NMRK2, QDPR, GPRIN2, SIL1, MSRB2, SLC9A6, EML3, PSAP, RTF2, PALLD, HSP90AB1, CNNM2, SNPH, ZDHHC7, MYL3,
EIF4EBP2, POMC, DDX24, EIF2B4, UBOX5, EPS8L2, PARP6, NDUFA3, ADH7, GNAI2, MAPRE1, NPHS1, ATAD3A, CDK12, ADAMTS7, CTIF, A4GALT, ZMYM3, CIZ1, RAB3IL1, TATDN2, GNL1, TAP1, MGAT5, PHLDB1,
SPRR3, SLURP1, BRD7P3, LCP1, HOXA3, ARK2N, LCN1, ABCF3, WDR1, VRTN, TMEM164, NKX3-1, ACOT7, MORN1, AGPAT1, PBRM1, RPL27A, TM9SF4, PRRG2, TRAF3IP2, NADSYN1, CRYBG2, PRELP, FAU, SIX5,
TNS4, DOCK2, ATP13A2, MDN1, ACAA1, DNAJC13, STX3, KDM1A, PIK3CD, SLC7A10, MBOAT2
